Set: PRM3
Species: Homo sapiens
Database: Harmonizome dataset LINCS L1000 CMAP CRISPR Knockout Consensus Signatures
Description: protamine 3 (NCBI Entrez Gene Database, 58531)
Link: https://ncbi.nlm.nih.gov/gene/58531
Set type: gene perturbation
Association: gene-gene associations by differential expression of gene A following perturbation of gene B
Measurement: gene expression by L1000 assay

Increased expression (250):
SSBP2, NFATC3, C7, DNAJA3, SCGB2A2, RAD23B, RRAGA, IGFBP2, SCGB1D2, DEFA4, HS2ST1, PRG2, PAN2, REEP1, GPM6A, BCHE, AZGP1, KIF20A, TGFBR2, CTSG, PPP3CA, SRPX, NR2F1, PIK3R1, MPO,
MS4A3, AKR7A2, LTF, WDR7, PDIA3, PBX1, PCYOX1L, SCUBE2, CLC, HBB, CDC7, LRRN3, CYTL1, RNASE2, CXADR, RNASE3, DNAJC12, ALDOB, BEX1, SERPINE2, ABAT, ATP1A1, LOXL1, THAP12, SNCA,
MGP, PCP4, SORD, OLFM4, DPYSL3, AKR7A3, CYBRD1, MARCKS, GNAS, GSTM3, CRISP3, SELENOP, CEACAM8, ZFP36L1, AZU1, OSBPL8, LCP1, TMSB15A, SYCP2, NR2F2, BANK1, PLIN2, CYFIP2, CXCL12, RUFY3,
NETO2, WT1, TNIK, CNR1, GNG12, WLS, CEP15, CALD1, LSM5, SLC75A1, EFNB2, USP7, GPM6B, CNNM3, GSTA1, BCL11B, FAM216A, F5, FBP1, ELOVL6, APOB, EPB41L4B, LYZ, CYP39A1, HOXB6,
NDC80, CCR7, CLEC11A, ADARB1, LIG1, ACSL5, LUM, ALDH6A1, DCXR, GRIA2, PCDH9, SLC24A3, SOX11, ARID4A, ARHGAP29, COLEC12, RBL2, HMGN5, ENPP1, P4HB, ITK, METRN, RPN2, HMGN1, SNX11,
ANXA10, TCN1, GRAMD1C, CNN3, ARG1, LRIG1, COL3A1, TMX4, CHPT1, UBE2N, LEF1, WASHC4, FBXO5, UXT, DEK, ELANE, DACH1, IQGAP2, DCLK1, CACNA1D, PIP4K2B, SH3BGRL, HSD17B6, KYAT3, SERPINB5,
MTARC2, FANCI, TARP, SH2D2A, CD69, TFDP1, KCTD3, TNFSF13B, GTF2I, PBX3, CXCL14, WWOX, INTS6, BPI, PMEL, FKBP10, FABP1, PRKCB, CPS1, SOX9, PID1, FBXO21, ANXA6, TERF2, PCGF2,
IGFBP5, FAM162A, PDCD4, ERBIN, STK10, TSPYL4, GTF2H4, RSBN1, CYP1B1, DHFR, IRS2, CEP68, CDC42EP3, CAMKK2, ELAPOR1, CUTA, ASF1A, MTARC1, AUTS2, MTTP, GANAB, ZDHHC6, CADPS2, PLA1A, PCSK1,
SH3YL1, SMAD5, SAP30, CST7, QDPR, RRM2, SSX2IP, ADGRF5, KANK1, ALB, GALNT11, ACTN1, GUSB, APOC3, CYP4F3, ZZZ3, TIMP1, UNC13B, HEPH, ALDH18A1, GPR171, NPY, S100P, KIF15, NTRK2,
EPHA4, C14orf132, BMI1, PRKACB, GALNT7, NTS, ABLIM3, HAL, APPBP2, CPA3, TM4SF4, MAP3K5, SCAMP1, COLEC11, PDE2A, CPB1, LAMP5, AGPAT1, PSMD6, LYST, PDGFC, CCL19, C1orf115, NAXD, MMRN1

Decreased expression (250):
GPRC5A AKAP8 PTK2 ASS1 ADAMTS1 TFPI2 TGM2 LCN2 ATF3 SPRR3 C3 CXCL8 HSPA1A IGFBP6 UCHL1 CRYAB GNAI1 MET HSPB8 RBM47 FBN2 P3H2 CLCA4 FIS1 GPX3
ATP6V1D GAS6 LYN TGFA TPM4 MUC5B LITAF NID2 SIK1 HMGCS1 TGFBI HLA-DQA1 DAPK1 TNFAIP2 CHEK2 STAT3 PLAUR PHLDA2 RAB11FIP1 IFITM1 BIN1 SLPI GABARAPL1 HMOX1 HSPA2
TRIP6 PI3 STC1 TAX1BP3 CPM COG7 WFDC2 IL1R2 ISG20 COQ8A KRT18 CTSS JPT2 CXCL2 XPO7 FN1 UPP1 BCL3 PPP1R15A AK1 CD9 PERP AKR1C2 MALL DUSP5
ADM MYOF GPX2 SLC31A2 CFB SYNE3 DHRS9 ABCG2 ALDH1A1 ENPP2 CASP10 MLLT11 KRT7 KRT13 EIF2S3 MVP SLC7A11 S100A11 TUFT1 CTSZ LPAR1 PLXND1 CYBA PLA2G2A AIM2
GMPR BMP2 TCTA TRAM1 RYR1 RBM3 AXL IFNGR1 SLC38A6 POPDC3 GSTP1 ANGPTL4 SLC48A1 IFI16 BPGM COPS7A GLA MAFF IFITM2 FOSB CFH RCAN2 GPNMB CXCL5 CEBPB
ST18 DDA1 MAGEA3 FGFBP1 SERPINB1 SIRPA RAPGEF2 IL6R TNFSF10 EMC2 SLC47A1 LAMC2 YBX3 MUC4 PDGFD DEPTOR TSPAN4 ACP5 LARP6 GPX1 DEPP1 TNFRSF1A GSR CEACAM7 PDGFRL
KRT19 CDKN1A JUNB CD37 LILRB4 MYRF NOTCH3 IL27RA MIR22HG TMEM140 MYBPC1 SPRR1A TNS3 SOD2 ZC3H12A PER2 SPON2 AVPI1 SH3TC1 SEL1L3 SNHG14 POLR2I CYB5R2 PALLD MS4A12
S100A9 SPINT1 YPEL5 MBL2 GALNT14 DUSP1 IFRD1 HSPA8 LY96 TPPP3 CD14 SPINT2 NEU1 RGS5 AHR PDHX TNFAIP3 ABHD11 ZBED2 EHD2 AREG DNAJB9 AKR1C1 HSPA6 RHOF
MDK OLFML2A EPS8L2 LGALS3BP KIAA0930 TNFRSF10B CD55 ALDH3B1 JUN PRSS23 KRT14 PTP4A3 HTRA1 ANXA1 PIM1 MICAL2 DNAJB2 RRS1 MDFIC NDRG1 GCLM YWHAE TPM2 SBNO2 IPO13
ZNF394 PLK2 KCNK1 TNFAIP6 KLK10 CTTN TMEM176B CAPNS1 IGFBP3 FAM30A OXA1L CA4 SPRR2B PKD2 ITIH5 PTHLH WARS1 PIR DENND1B SSPN BAG2 ELOC TRIM22 IL6 TNS1
